Set: (-)-isoprenaline-6149
Species: Homo sapiens
Database: Harmonizome dataset CMAP Signatures of Differentially Expressed Genes for Small Molecules
Set type: small molecule perturbation
Association: gene-small molecule associations by differential expression of gene following small molecule perturbation
Measurement: gene expression by microarray

Increased expression (100):
ID3, BMP6, HLA-DMB, C11orf16, DNAJC28, ARL4C, ADD3, SAT1, FAM13A, DPYSL3, PLSCR1, THBS1, BIN1, PILRA, CD86, PRODH2, FTH1, LAMB3, SAG, FADS3, PCSK6, PECAM1, SEL1L3, SLC35D2, FLRT2,
SLC6A12, ZER1, TNFSF14, CSGALNACT1, GNG7, ING4, PCSK5, CCL22, SPOCK1, ISG20, BAIAP2, TXK, PLA2G7, CREM, IQSEC1, HLA-DPA1, PDE4B, REC8, H2BC11, MCAM, HLA-DRB1, IGFBP4, SH3TC1, MTUS1, FPR1,
PTPN22, GABARAPL1, CCL20, TREM2, ANGPTL2, DUSP4, SIPA1L1, MAU2, IL1R1, PPP1R16B, DNAH17, TNFSF4, INHBA, PLCB1, GRAMD1B, OLR1, UCN, SLC16A10, NR4A3, ENTPD1, DOCK4, TKTL1, IL16, MXD4, GPR183,
SSH1, DMTN, PHLDA1, TFPI, C1QA, GPC1, ZBTB20, HLA-DRA, NR4A2, NT5E, DPEP2, COL4A2, AXL, FTH1P5, MOB3B, CHN2, DUSP1, CPNE3, SDC2, AREG, PRKCE, MXRA8, KYNU, HLA-DMA, HTR2B

Decreased expression (99):
ABCC4, ACTR3B, ALG3, ANKRD55, ARRB1, ASNS, ATAD3A, C11orf21, CA2, CAD, CBS, CCDC86, CCL2, CDR2L, CHAC1, CHST12, CRABP2, CTH, CTSG, CUX2, DDX10, DDX21, DDX31, DEAF1, DIP2A,
DNAJA3, DOK3, EBNA1BP2, EEF2KMT, EIF4EBP1, EXOSC5, EYA3, FAM53B, FAM86B1, FBXW4P1, FJX1, GPD1L, HEMK2, IFRD2, IFT56, KIF17, KIF21B, METRN, METTL8, MRPL4, MYC, NAT10, NOC3L, NOC4L, NPIPB3,
NTHL1, OPA3, PDCD11, PES1, PFAS, PIGL, PNO1, POLR3D, PSAT1, PSTPIP2, PUM3, PUS7, QTRT1, RARS1, RETN, RLIG1, RPIA, RRP9, RUVBL1, SALL2, SERPINI2, SIGMAR1, SLC29A2, SLC39A14, SLC7A5,
SNHG3, SPP1, STC2, STEAP3, STRA13, SULT1B1, TAF4B, TAS2R10, TGFBR1, TICAM1, TLCD3A, TRHDE, TTC27, UPB1, UPK3A, URB2, UTP20, VSIG4, WASF3, WDR12, WDR3, WDR46, XBP1, ZNF667
